# CATG00000095991.1-ASO_C0012015_07-DEGs

Organism: Homo sapiens
Source: Enrichr library FANTOM6 lncRNA KD DEGs
Set type: genes differentially expressed after knockdown, knockout, mutation or overexpression of the named gene
Resource: https://fantom.gsc.riken.jp/6/

Up-regulated or higher (191):
ACSS2, ACVRL1, ADGRL4, ADIRF, ADPRM, AGAP11, AGRN, AHNAK2, AP1G2, APOBEC3G, APOC1, APOL3, AQP1, ARMC5, B3GALT4, BATF2, BBC3, BDH2, C17orf100, C8orf82, CA12, CAMK1G, CARD16, CASP1, CAT,
CD68, CD9, CDIP1, CHCHD10, CHRNB1, CLIC3, CREB3L4, CRIP1, CRLF1, CYBA, DENND6B, DHX58, DNALI1, DTX3L, DUSP15, DYRK1B, EFNB1, EGFL7, EPS8L1, EPSTI1, ESM1, F10, FABP3, FBXO6, FCHO1,
FDXR, FGF11, FKBP11, FMOD, GAL3ST4, GAP43, GJD3, GMPR, GPR162, GPRC5A, GRAMD4, GRINA, HCLS1, HELZ2, HERC6, HHEX, HSF4, HTR6, IFI27, IFI30, IFI35, IFI44, IFI44L, IFI6, IFIH1,
IFIT1, IFIT3, IFITM1, IFITM2, IL32, INA, INPP5F, IRF7, IRF9, ISG15, ISLR, JUP, KCND1, KCNK6, KRT19, LAMB3, LGALS3BP, LGALS9, LINC02381, LPIN3, LRRN4CL, LYL1, MAP1LC3A, MAP3K7CL, MICOS10-NBL1,
MIR4664, MKNK2, MLKL, MPZ, MTUS1, MX1, MX2, MYRF, NAPRT, NEFH, NFKB2, OAS1, OAS2, OAS3, OCEL1, OLFM1, OLFML1, ORAI3, PARP10, PARP12, PARP14, PARP3, PBXIP1, PCBD1, PCSK9,
PDCD4, PDGFRL, PLCD1, PLD2, PLSCR1, PNRC1, POLD4, PPP1R14A, PROCR, PSMB10, PSMB9, PTGS2, PTPRH, QPCT, RAB33A, RABGGTA, RAC2, RBM43, RCOR2, REC8, RETSAT, RFX5, RHOF, RIGI, ROGDI,
RTN2, SCARB1, SCD, SCG5, SERPINB10, SERPINB2, SERPINF1, SEZ6L2, SIDT2, SLC15A3, SLC25A45, SLC67A1, SLFN5, SNCG, SNHG8, SP110, SPATA20, STAT5A, STEAP3, SV2A, SYNGR3, THAP8, THBD, THEMIS2, TIMP4,
TLR3, TM7SF2, TMEM102, TMEM140, TMEM198, TMEM35A, TRIM22, TSC22D3, TUBG2, TYMP, UBE2L6, USP18, VILL, XAF1, XPC, YPEL3

Down-regulated or lower (258):
AARS2, ABHD3, ADCK5, AGAP1, AGFG2, AHCTF1, AKT3, ALS2, ANKRD12, ANKRD29, ARHGAP21, ARHGAP26, ARHGAP39, ARHGEF28, ARMC6, ASPSCR1, ATE1, ATG7, ATP11C, ATRX, BCAS3, BICD1, BMERB1, BMPR1A, BORA,
BRCA1, BRIP1, BTRC, C1orf159, CACNA1A, CAMKMT, CASK, CBFA2T2, CBX5, CCDC136, CCDC138, CCDC144BP, CCDC18, CCDC57, CDK19, CENATAC, CENPI, CENPP, CEP63, CEP72, CEP83, CERS5, CFAP299, CHFR, CNNM2,
CNOT1, CNTN3, CRADD, CREM, CRPPA, CSRNP2, CTPS2, CYTH1, DBF4B, DCUN1D2, DENND4A, DENND5A, DENND5B, DNA2, DPY19L2, EEF1AKMT2, EHMT1, EIF4G3, ELOVL2, EML1, ENTPD5, EP400, ESPL1, EXOC6B, FAM13B,
FANCA, FBXO43, FER, FRMD5, GALNT11, GAS2L3, GLMN, GNA12, GOLM2, GPD1L, HECTD4, HELLS, HERC2P9, HERC4, HSPBAP1, IHO1, INCENP, INPP4A, INVS, KCNMA1, KCNQ5, KIF4A, KLF12, KLHL7, KMT2C,
KYAT1, L2HGDH, LAMA3, LARP4B, LCOR, LIN52, LINC00174, LINC01572, LMBR1, LOC100288637, LOC101930112, LOC441666, LPGAT1, LRP1B, LRR1, MACROD2, MAGI1, MAPK8, MCCC1, MCTP2, MDM4, MED13, MEMO1, MGAT5, MICAL3,
MIPOL1, MIS18A, MNAT1, MPDZ, MRGPRF-AS1, MRPS31, MSH2, MYBL1, MYCBP2, N4BP2, NBAS, NDUFAF5, NEMP1, NFIA, NHLRC2, NHS, NINL, NIPA1, NOL10, NOX4, NUP153, NUP160, NUP205, NUP214, ORC4,
PAX8-AS1, PDE8A, PDPR2P, PELI2, PGAP1, PIGU, PIK3CB, PLEKHH2, PMS2P3, POLA1, POLE, POLI, PPA2, PPARG, PPP1R13B, PPP2R3B, PRRC2C, PTPN11, PUM2, PVT1, QDPR, R3HDM2, RAB11FIP3, RAD51B, RALGPS1,
RANGAP1, RASAL2, RB1CC1, RBL1, RBM6, RFWD3, RGPD8, RGS20, RNF185, RPS6KA5, RPS6KA6, RTKN2, SAMD4B, SENP6, SETD2, SFI1, SFMBT1, SGK3, SHLD2, SHMT1, SLC16A2, SLC25A16, SLC35F2, SLC38A11, SLC39A11,
SLC4A7, SLC71A3P, SLCO4A1, SMG6, SMYD3, SPATS2, SRPK2, SSH2, STAG1, STAG3L1, STARD9, STK32B, STRN3, SUGP2, SUPT20H, SUV39H2, SVIL, TAOK1, TBC1D12, TBC1D5, TEAD3, TFCP2, THOP1, TJP2, TMCC1,
TMEM117, TMEM181, TNRC6C, TOP6BL, TRIP12, TRIP4, TTBK2, TTC28, UBE2K, UBL7-DT, UBXN2A, UHMK1, USP34, USP37, UTP6, UVSSA, WDPCP, XNDC1N, XPO5, XYLB, ZGPAT, ZMYM1, ZNF177, ZNF337, ZNF33A,
ZNF346, ZNF417, ZNF609, ZNF700, ZNF730, ZNF767P, ZNRF1, ZRANB3
